Organism: Homo sapiens
Source: Harmonizome dataset LINCS L1000 CMAP Signatures of Differentially Expressed Genes for Small Molecules
Set type: small molecule perturbation
Association: gene-small molecule associations by differential expression of gene following small molecule perturbation
Measurement: gene expression by L1000 assay

Increased expression (83):
- 1060P11.3
- ABAT (4-aminobutyrate aminotransferase)
- ACAD8 (acyl-CoA dehydrogenase family member 8)
- ACKR3 (atypical chemokine receptor 3)
- ADM (adrenomedullin)
- AIM2 (absent in melanoma 2)
- ARG2 (arginase 2)
- ARMCX1 (armadillo repeat containing X-linked 1)
- ASPN (asporin)
- ATF3 (activating transcription factor 3)
- ATP6V1D (ATPase H+ transporting V1 subunit D)
- BHLHE41 (basic helix-loop-helix family member e41)
- BMP2 (bone morphogenetic protein 2)
- BTG2 (BTG anti-proliferation factor 2)
- BTG3 (BTG anti-proliferation factor 3)
- CA2 (carbonic anhydrase 2)
- CCL2 (C-C motif chemokine ligand 2)
- CCL4 (C-C motif chemokine ligand 4)
- CD177 (CD177 molecule)
- CD200 (CD200 molecule)
- CD9 (CD9 molecule)
- CEACAM7 (CEA cell adhesion molecule 7)
- CHI3L1 (chitinase 3 like 1)
- CKB (creatine kinase B)
- CLCA4 (chloride channel accessory 4)
- CLDND1 (claudin domain containing 1)
- CPE (carboxypeptidase E)
- CXCL10 (C-X-C motif chemokine ligand 10)
- CXCL11 (C-X-C motif chemokine ligand 11)
- CYP4B1 (cytochrome P450 family 4 subfamily B member 1)
- DNAJA1 (DnaJ heat shock protein family (Hsp40) member A1)
- DNAJB6 (DnaJ heat shock protein family (Hsp40) member B6)
- DTL (denticleless E3 ubiquitin protein ligase adapter)
- FGFR3 (fibroblast growth factor receptor 3)
- FZD6 (frizzled class receptor 6)
- GADD45B (growth arrest and DNA damage inducible beta)
- GBP1 (guanylate binding protein 1)
- GCH1 (GTP cyclohydrolase 1)
- GJA1 (gap junction protein alpha 1)
- GLRX (glutaredoxin)
- GREB1 (growth regulating estrogen receptor binding 1)
- HBB (hemoglobin subunit beta)
- HBEGF (heparin binding EGF like growth factor)
- HLA-B (major histocompatibility complex, class I, B)
- HLA-C (major histocompatibility complex, class I, C)
- HSPA4 (heat shock protein family A (Hsp70) member 4)
- ID3 (inhibitor of DNA binding 3)
- IDH1 (isocitrate dehydrogenase (NADP(+)) 1)
- IL32 (interleukin 32)
- KRT13 (keratin 13)
- MATN2 (matrilin 2)
- MEIS2 (Meis homeobox 2)
- MMP12 (matrix metallopeptidase 12)
- MSH6 (mutS homolog 6)
- MTERF3 (mitochondrial transcription termination factor 3)
- NAMPT (nicotinamide phosphoribosyltransferase)
- NCK1 (NCK adaptor protein 1)
- NFKBIA (NFKB inhibitor alpha)
- NID1 (nidogen 1)
- PAPSS2 (3'-phosphoadenosine 5'-phosphosulfate synthase 2)
- PCP4 (Purkinje cell protein 4)
- PLPP3 (phospholipid phosphatase 3)
- PMAIP1 (phorbol-12-myristate-13-acetate-induced protein 1)
- PODXL (podocalyxin like)
- PTGER4 (prostaglandin E receptor 4)
- RELB (RELB proto-oncogene, NF-kB subunit)
- RGS5 (regulator of G protein signaling 5)
- RNF128 (ring finger protein 128)
- RRM2 (ribonucleotide reductase regulatory subunit M2)
- SCGB1D2 (secretoglobin family 1D member 2)
- SCP2 (sterol carrier protein 2)
- SFRP4 (secreted frizzled related protein 4)
- SIK1 (salt inducible kinase 1)
- SLC16A1 (solute carrier family 16 member 1)
- SOCS2 (suppressor of cytokine signaling 2)
- SOD2 (superoxide dismutase 2)
- SPARC (secreted protein acidic and cysteine rich)
- SULF1 (sulfatase 1)
- TAP1 (transporter 1, ATP binding cassette subfamily B member)
- TLCD3A (TLC domain containing 3A)
- TTC39A (tetratricopeptide repeat domain 39A)
- WARS1 (tryptophanyl-tRNA synthetase 1)
- ZFP36 (ZFP36 zinc finger CCCH-type)

Decreased expression (43):
ACACB BIRC5 CARMIL1 CDC25B CHN2 DCAF7 DDX17 EIF5A ELK3 FAM13A FOLR1 FOXO3 GPSM2 GRWD1 GTSE1 HMG20B HOXC10 HOXC6 IGF1R KIF14 KRT6B LIMCH1 MAGEA3 MAP7 MGLL
MKI67 NFIB PLK1 PPP1R14B PRAME PTGS1 RPL37A RPS11 S100A2 SLC3A1 SLPI STOM TFPI TGFBI UBE2C UBE2S VGLL4 WNT5A

Set: BRD-A71390734_4-Demethoxydaunorubicin hydrochloride (65)_RMUGS_6.0_h_0.08_um
